IER3
Homo sapiens, Harmonizome dataset LINCS L1000 CMAP CRISPR Knockout Consensus Signatures

immediate early response 3. This gene functions in the protection of cells from Fas- or tumor necrosis factor type alpha-induced apoptosis. Partially degraded and unspliced transcripts are found after virus infection in vitro, but these transcripts are not found in vivo and do not generate a valid protein. [provided by RefSeq, Jul 2008] (NCBI Entrez Gene Database, 8870)

Link: https://ncbi.nlm.nih.gov/gene/8870
Set type: gene perturbation
Association: gene-gene associations by differential expression of gene A following perturbation of gene B
Measurement: gene expression by L1000 assay

Increased expression (250):
IFI27, KYNU, S100P, TCN1, ALDH1A1, CXCL13, COG7, PLK2, BST2, DHRS2, HSPB1, ACTA2, ROBO1, LGALS3BP, XIC, AGR2, TFF1, SPARCL1, AKR1B10, TARBP1, DMXL2, DENND2D, PEG3, C1orf54, HLA-DQA1,
ALDH3A1, MGP, CAMK2N1, ANXA6, CXCL14, DNAJC12, IL32, ABLIM1, OAS1, LGMN, POSTN, HOMER3, PALLD, ABHD6, CSRP2, CEP15, CAPN3, C1S, EXOSC4, STAT1, PDIA3, SERPINB2, TAGLN, TCIM, PAN2,
PLTP, A2M, MSRB2, TARP, ID3, SMPDL3A, CD36, DNAJC7, ISG20, ABHD4, PBX1, FYB1, TNFAIP3, ACTA1, SLC39A6, HSP90B1, SLC2A10, CST3, FXYD3, CES1, GLIPR1, MARCKS, WASHC4, HEY1, MAP2K6,
ISG15, TNNC1, CXCL12, JAG1, DNAJB6, CNTN1, CDKN1A, MYL6B, MMP9, CCL5, NCK1, SERPINA3, HOXA5, GCNT3, CCL19, COPS7A, CPE, TESC, KDM3A, DNAJB9, TSPAN1, RNASET2, GPNMB, AHNAK, VPS13C,
GUCY2C, ZYX, MYO1C, FBN2, CA12, CTSE, LOXL2, PNMA2, LYN, PARM1, COXFA4L2, CCL20, TRIM16, CHGB, SPRED2, SNAP25, ACOX2, NPDC1, MYBPC1, GOLGA8H, TMEM176A, TGFA, TP53, SEL1L3, GZMA,
PLN, CASP7, NEBL, BHLHE41, FN1, AKAP12, CD27, FABP7, METRN, PRKACB, GPX1, LGALS1, GOLGA8A, PSMB9, KRT6A, FXYD6, TRIM14, ASPN, RGS5, IKBKE, IFIT1, EDN3, NPC2, MUC5AC, ENPP2,
SEZ6L2, TIGAR, IFI44L, SERPINA1, TRIP6, ADGRE1, BAX, CAST, ANXA10, CST1, ITGAV, PLOD2, ASPH, FXR1, KRT18, CFD, ASAH1, AMIGO2, NRCAM, REG1A, SLC6A14, SLC4A4, PIK3IP1, SOBP, TAGLN2,
DLD, RSL1D1, PSMB8, DLST, HERC6, CLU, CTSG, GNAS, SP110, ERAP2, SERPINB6, ARL6IP5, TPM4, ENTPD1, OPN3, CD8A, ABCA5, ACP5, FAM174B, PYCARD, LAMA3, BAMBI, S100A10, IFIH1, KCNJ8,
FOS, FAS, THBS2, APOBEC3B, RPS27L, ECM1, SERPINA5, MEIS1, ASAP2, CDH3, ARPC1B, PEG10, THBD, ZC2HC1A, TLR4, ANXA1, TCTN1, DYNC1I2, FBLN5, CDK14, LIMA1, RELB, HNMT, MVP, FNDC3B,
P2RX5, PON2, SH3BGR, UBA7, RCAN1, DNASE1L3, RASGRP1, THBS4, NOTCH3, CA11, HYOU1, MRPL19, NDFIP1, RBKS, TICAM1, GDPD3, ADAM28, LY75, LDB2, MX2, GRINA, OLFML2A, CD3D, TIMP1, S100A14

Decreased expression (249):
CHAC1, EIF1AY, TMSB15A, HBB, CHI3L1, GAPDH, HS2ST1, DNAJA3, XPO7, SRGN, DSP, KDM5D, KANK1, ZW10, RPS4Y1, SCGB1D2, JUP, AUTS2, NT5E, HBD, ADO, SCGB1A1, PTGS2, NDNF, TGFBR3,
COL11A1, LEPR, ABCC4, WT1, SUV39H1, ARNT2, SSBP2, CBS, WWC3, TAL1, CDKN2C, VTCN1, AQP1, NDC80, DEGS1, SLC38A1, PRG2, TPSAB1, ADIRF, CCDC92, HOXD1, S100A8, GLDC, IL33R, SLC37A4,
HOPX, XK, NMU, SHROOM2, ELOVL5, ABCF1, ZNF395, CLGN, CYP4B1, PMP22, H2AX, CYP2B6, DPYSL3, KIF13B, ZNF329, KPNA6, ST18, SLC43A3, VSIG4, GATA2, IGFBP1, DCN, OSBPL3, LAPTM5, CLEC2B,
GRB7, DUSP2, ADARB1, TMEM158, KRT15, PXDN, MT1M, DDX3Y, KIF14, CALCA, C11orf24, SFTPB, SOX9, AREG, CTNND1, LCP1, ANPEP, STK38, CDC7, DDAH2, GPSM2, CYP1B1, STC2, TRIM58, GLO1,
RGCC, ABCD3, SLIT2, SMARCA4, MAMLD1, LRRC15, GMPR, LRRC8B, HMGB3, MALL, AZGP1, TAF5, SCUBE2, UGT2B17, HMGA1, BNIP3, LPIN2, PLPPR1, POLE2, AGPAT5, SLC7A1, PHACTR2, ZNF587, DYNLT1, ZEB1,
NPM3, USP9Y, MMRN1, PRKD3, SLC1A5, LEF1, NID2, DCTN3, AEBP1, SLC26A2, ZSCAN18, AGO2, HEBP2, MPRIP, STAT3, CD55, TUBB4B, ZNF423, PTTG1IP, MFHAS1, FCER1A, GJA1, PPL, MARCHF8, ALAS2,
SFTPC, SGK1, RPS6KA3, HELLS, UGT8, E2F3, CLIP3, TIMP3, LOX, ZC3HAV1, HSPA1A, CRP, ALOX5, NCOA6, SPON2, ADGRG6, RUNX1, FANCG, RAI2, EHF, CCNF, SUMO3, HAPLN1, CIT, TSPAN4,
TENT4A, C4BPA, OSBPL10, SCGB2A2, HBBP1, SLC4A7, EGR3, ZNF586, GNAO1, CD320, SCRG1, PLA2G4A, KIF18B, ZNF274, ODC1, FCGR3B, SV2C, APIP, ZBTB18, PRDX2, UBAP2L, SHISAL1, TSPYL5, SKP2, ZNF544,
PLCXD1, MTMR1, TCTA, KLK5, RANBP6, PFKL, KLK7, SDHAP1, SPRY1, CD47, NR4A2, DDAH1, NXN, SLC38A2, SRP9, EZR, CSTF2T, PLA2G12A, PWP2, RBM38, GAL, FAF2, ARG2, BAG6, HDC,
MCM3, PCK1, ITGBL1, MAP1A, GSTM3, FZD5, ANKRD27, MYB, HOXB2, HSD3B1, PLAAT1, TTTY15, PTPRE, MED20, FBLN1, CSNK2B, VPREB1, CELF1, TMEM267, FGFR2, MFAP5, NLGN4X, DDX21, RRAS2
